Organism: Homo sapiens
Source: Harmonizome dataset LINCS L1000 CMAP Signatures of Differentially Expressed Genes for Small Molecules
Set type: small molecule perturbation
Association: gene-small molecule associations by differential expression of gene following small molecule perturbation
Measurement: gene expression by L1000 assay

Increased expression (76):
SDC4, ACSL1, JUNB, FN1, TNIP1, CDH1, CX3CL1, CHST2, ADM, NFE2L3, FABP4, NINJ1, NTRK2, SFRP1, NAMPT, ICAM1, LAMB3, GCH1, RELB, NPC1, TNFAIP3, TFPI2, HMGCR, RFTN1, SOD2,
PRDX2, CCL2, LDLR, ACKR3, FBLN1, DCN, TAPBP, CCL8, MAN1A1, SCNN1A, INSIG1, VCAM1, CDKN1A, FDFT1, BMP2, DHCR7, PERP, SDC2, ZFP36, BCL3, DDIT4, SCD, RBM47, TJP2, CCL20,
ACAT2, IL32, CCNG2, 1060P11.3, PHLDA1, IDH1, TBX3, SERPINA1, LTB, SLC2A6, MAGEA3, NSDHL, GEM, CRISPLD2, EBP, BIRC3, DEPP1, ELOVL6, PDE2A, CXADR, NFKBIA, MAGEA6, CD36, ADH1B, CCR2,
SLC5A3

Decreased expression (31):
ADCY7, AKR1B10, ALDH1A1, ALDH3A1, ANXA1, CEACAM6, CP, CTSG, GALC, GATM, HLTF, HOXB7, HSPA2, IFI27, IFITM2, ITPRID2, MCAM, NYNRIN, PFN2, PIK3C2B, RBP1, SERPINB3, SERPINB4, SKP2, SLC4A4,
SLC75A1, SLPI, SPARCL1, SRC, TSPAN8, WT1

Gene list: BRD-K68185022_Ursolic Acid_VCAP_6.0_h_70.07_um
